BRD-K45399554_CAM-9-027 BRD-K45399554_VCAP_6.0_h_10.0_um
Homo sapiens, Harmonizome dataset LINCS L1000 CMAP Signatures of Differentially Expressed Genes for Small Molecules

Set type: small molecule perturbation
Association: gene-small molecule associations by differential expression of gene following small molecule perturbation
Measurement: gene expression by L1000 assay

Increased expression (38):
ACAT2 ACLY ACSL1 CDKN1A CETN2 CFB CYP51A1 DDIT4 DHCR24 DHCR7 DNAJB1 EBP ELOVL6 FABP7 FADS1 FDPS HMGCR HMGCS1 HSD17B7 IDI1 IGF2BP3 INSIG1 LDLR LSS MEIS1
MSMO1 NFE2L2 NPC1 NSDHL SC5D SCD SIK1 SLC2A6 SLC30A1 SQLE TMEM97 TTC3 ZMYND8

Decreased expression (11):
1060P11.3, CEACAM6, MUC2, NETO2, PDGFRA, PLAGL1, RNASE6, TFPI2, TRIL, ZNF589, ZW10
